Gene list: BRD-K21743103
Species: Homo sapiens
Database: Harmonizome dataset LINCS L1000 CMAP Chemical Perturbation Consensus Signatures
Set type: small molecule perturbation
Association: gene-small molecule associations by differential expression of gene following small molecule perturbation
Measurement: gene expression by L1000 assay

Increased expression (202):
BPTF, PMF1, ARHGAP11A, TUBB2A, AKAP8, LRAT, JADE1, WDR77, MED1, DDAH2, TRAF5, TUBGCP5, PHTF1, SLC25A21, PTPN2, DDX23, SYNRG, SPAG7, RNF220, RPAP3, FADD, ZBTB14, VPS52, NF1, POGK,
GINS3, TIMELESS, SMARCE1, PSMD7, ZBED5, ACIN1, SMARCD1, KIF23, ORC1, PCDHA9, SNRNP35, NAGLU, ME3, ASCL1, SFSWAP, CCL2, PRORP, CHD9, WDR6, HARS2, FKRP, DHX30, AIM2, CHEK1, EXOC2,
LCOR, VEZF1, SLC61A1, MAP3K4, PDS5A, ZNF302, GTF3C2, SRSF4, CDC7, SMR3A, LANCL2, POLD3, LEP, DDB2, DDX52, IMPG1, GLMN, PRL, MTNAP1, METTL18, KDM8, HPS6, BMP1, TTC28, ETV1,
HNRNPAB, MSH6, EIF4B, PHLPP1, PCDH11X, PPP2R1B, VDAC2, TDP1, NKTR, TASOR, STAG1, H2BC11, RPS26, ZC3H14, DMC1, KBTBD4, QRICH1, CENPF, ECPAS, DALRD3, PRPSAP2, PIP4K2B, PLCL2, H3-4, RPL4,
CAND2, NOVA1, CPSF6, RBL1, METTL17, TNIP3, OR2B6, TMPRSS15, ZMYM3, COQ9, PLTP, PCDHB11, DOLK, HOXB7, FAM149B1, PHF3, WSB2, E2F8, IL12B, HIGD2A, LRCH3, AFG3L2, FEZF2, HNRNPUL1, CLIC2,
DCAF1, PSMB5, C14orf93, RCOR3, PLK4, STX2, PRDM4, SOCS1, RBBP7, PARP1, TRPC4AP, ERBB2, EXOG, SLC30A10, ZSCAN9, FASTKD2, OR3A2, TNFAIP1, TFEC, SUGP1, HOXA10, IST1, HTN3, RORB, SEC24C,
RMND5B, TOE1, RUFY1, UNC13B, ABCF1, ANO2, NUBP1, ABCA3, DRC8, ZNF573, DARS2, PATZ1, TBC1D2B, SRSF5, MMACHC, DHX16, METTL13, CDH12, SOX2, KBTBD2, ATP11A, HLTF, CDYL, ITSN1, MTR,
BCOR, TTC23, DDX5, UQCRB, FLOT2, PAXBP1, NREP, CDK12, PNISR, PRRC2C, C2orf68, TENT4A, SPO11, FASLG, CCL17, ATP5F1A, ZBTB1, SUOX, PHACTR2, GCFC2, HNRNPA0, BICD1, KDM3B, FOXA2, GABPB1,
TBCCD1, USH2A

Decreased expression (166):
HSPH1, GALNT3, OAT, RFPL3, ASMTL, RFPL2, OSBPL2, SMARCD2, TCL1A, CHST15, RIPK4, UCHL3, NAMPT, CROT, SULT4A1, MBNL2, MMP1, TMEM40, UPP1, PXMP4, PHYHIP, LDB3, FCMR, HLA-A, TUFT1,
SERPINE2, TPT1, CASQ2, DNAJB1, RMND5A, DDIT4, DCAF4, HSPA6, NUDT11, PTGS2, ATG2A, MB, G0S2, INSIG1, SIM2, CDS1, DNAJB4, ARHGAP29, HYOU1, IFI6, ATP12A, RUBCNL, MANF, AHSA1, FAM90A1,
MX1, EYA1, UGGT1, KDELR2, CASP1, FTCD, LMAN2L, SNX3, STEAP1, POLR1D, UGDH, HSPA5, AKAP17A, C2CD2, PRRG2, TRIB3, ALK, HERPUD1, S100A14, INHBA, RUNDC3B, S100P, MRPL18, ALPG, FAM117A,
SAP18, PGF, GUK1, PAGE4, NSG1, CD37, SDF2L1, IL1B, RAB11FIP5, PRSS23, SLC6A15, HPCAL1, DNAJC3, NFKBIE, GATA2, MS4A1, SCN2A, CDC42EP3, KLF4, CRELD2, HMOX1, RORA, FGR, ST3GAL5, OAS2,
HPCAL4, ISG15, C5AR1, REPS2, SLC3A2, CEBPB, HSPA1L, SLC7A5, PPP2R5B, TGM3, CPA2, RGS10, DNAJB9, PMS2P3, MSMO1, CD300A, FKBP4, TMEM50B, SH3BGR, HSPA1A, IFIT5, NPC1, GUCY1A1, TPP2, FCN1,
ELL2, LGALS3, CLDN8, ALOXE3, CHAC1, TMSB10, MAGEB2, IFRD1, TRIM2, SERPINB2, STC1, CHORDC1, P2RX1, ST13, SAT1, LILRA3, TESK2, NUP58, TSC22D3, TSPYL2, C3orf52, SIRPB1, ESRP1, THAP10, PHLDA2,
PMM1, L1CAM, DCT, KCNE4, FOXO3, MGST2, IFIT1, ENTPD5, IDI1, DUSP26, SMPX, HRK, P4HA2, PRKAG2, NCS1, SLC31A1
